# IQGAP1

Organism: Homo sapiens
Source: CM4AI KOLF21J CRISPRi Gene Perturbation Atlas, Harmonizome

Up-regulated genes (216):
ADRB1 AKAP1 AKNAD1 AMPH ANGPTL8 ANKK1 ANKRD2 ANKRD53 ANKRD55 AP1AR APOB APOL1 AQP1 ARL5C AWAT1 B4GALNT2 BHMT BORCS5 BTNL8 C19orf85 C1orf141 C5orf46 C9orf57 CABP7 CCDC83
CCNB3 CCNY CD163 CD79A CD8B2 CDCA8 CERT1 CFHR3 CHRM1 CHRNG CIDEA CLDN2 CLDN34 CLEC3A CLEC6A COL6A5 COX19 CPLX1 CRYGB CSF1R CSF2RB CST7 CTSW CXCR6 CYP4A22
CYP4B1 CYP51A1 DCAF10 DMRT1 DMRTC2 DRC2 DUSP8 DYRK2 ENHO ENTPD6 ERMN ERP27 ESRRA FAM209B FAM228A FBN3 FCMR FNDC9 FOXC1 FSD1 FUOM GBP4 GJA9 GNAZ GPD1
GREM1 GREP1 GRIN3A H1-8 H4C14 HBZ HEPN1 HGF HSD3B7 HSPA1L HSPD1 HTR4 IHO1 IL5 INHBC IPPK ITM2B IWS1 KCNK3 KLF2 KLRF2 KMT5A LCN12 LMF1 LMOD3
LNX2 LRTM3 MAB21L2 MAMDC4 MBOAT4 MEIS3 MFAP5 MMP12 MR1 MUC22 MYH13 MYL12A NCCRP1 NCKAP5L NHLRC1 NKAPL NOL10 NPAS4 NPEPPS NRN1 NT5DC3 NYAP2 OCIAD2 OOSP1 OR1C1
OR51M1 OR56A4 OR9H1 OR9Q1 OVCH1 OXER1 OXGR1 PAK1IP1 PATE1 PCDHGA2 PCDHGA9 PDCL2 PDE6C PGA3 PGAM2 PGM5 PKHD1L1 PLEKHS1 PNMA5 POU4F2 POU5F1B PPM1B PRDM9 PRSS55 PTGER1
PTGS1 PTK6 PTPN20 PTTG2 QTRT1 RGS14 RP1 SAMD7 SCN10A SEMA3G SENP1 SERPIND1 SERPINE3 SH2D6 SIAH3 SINHCAF SIPA1L1 SLC16A11 SLC17A8 SLC22A13 SLC39A2 SLC6A20 SLFN11 SLX1A SMIM21
SMIM22 SMIM35 SMLR1 SOCS6 SPATA31F1 SPDYE9 SPINK13 SPRY3 SYCP1 TAF9B TBC1D20 TBX19 TBX3 TEX12 TMDD1 TMEM217 TMEM271 TMEM86A TMIGD3 TMPRSS6 TNFRSF9 TNNT1 TPSB2 TRADD TRIM15
TRIM7 TSLIG2 TTC36 VCX3B VIT VMO1 WDR64 WFDC6 WFDC8 WNT10B WSB2 ZNF569 ZNF575 ZNF699 ZNF846 ZW10
